Organism: Homo sapiens
Source: Harmonizome dataset LINCS L1000 CMAP Signatures of Differentially Expressed Genes for Small Molecules
Set type: small molecule perturbation
Association: gene-small molecule associations by differential expression of gene following small molecule perturbation
Measurement: gene expression by L1000 assay

Increased expression (7):
- CLIC4 (CLIC family member 4)
- DDX3Y (DEAD-box helicase 3 Y-linked)
- DRC9 (dynein regulatory complex subunit 9)
- EFNB2 (ephrin B2)
- KYNU (kynureninase)
- NAT1 (N-acetyltransferase 1)
- RARRES1 (retinoic acid receptor responder 1)

Decreased expression (13):
EIF5A XIST SPOCK1 DHX9 ORM1 HOPX 1060P11.3 SORL1 FABP4 LMO3 ANGPTL2 PEG10 RFTN1

Set: BRD-A80151636_-666_MCF7_6.0_h_10.0_um
